Sivelestat (sodium tetrahydrate)_hTERT-HPNE
Homo sapiens, Harmonizome dataset Tahoe Therapeutics Tahoe 100M Perturbation Atlas

Sivelestat (sodium tetrahydrate) perturbation in hTERT-HPNE cell line (Tahoe Therapeutics)

Set type: drug perturbation
Association: gene-drug perturbation associations by differential expression of gene following drug perturbation
Measurement: gene expression by RNA-seq

Increased expression (100):
- FNDC3B (fibronectin type III domain containing 3B)
- COL1A1 (collagen type I alpha 1 chain)
- NDRG1 (N-myc downstream regulated 1)
- SPARC (secreted protein acidic and cysteine rich)
- PDE4D (phosphodiesterase 4D)
- GAPDH (glyceraldehyde-3-phosphate dehydrogenase)
- RUNX1 (RUNX family transcription factor 1)
- P4HB (prolyl 4-hydroxylase subunit beta)
- PABPC1 (poly(A) binding protein cytoplasmic 1)
- ELL2 (elongation factor for RNA polymerase II 2)
- MYH9 (myosin heavy chain 9)
- MDM2 (MDM2 proto-oncogene)
- GBE1 (1,4-alpha-glucan branching enzyme 1)
- P4HA1 (prolyl 4-hydroxylase subunit alpha 1)
- ACTG1 (actin gamma 1)
- SMAD3 (SMAD family member 3)
- GOLGA4 (golgin A4)
- SETD5 (SET domain containing 5)
- PKM (pyruvate kinase M1/2)
- LDHA (lactate dehydrogenase A)
- SERPINE1 (serpin family E member 1)
- RTN4 (reticulon 4)
- ERO1A (endoplasmic reticulum oxidoreductase 1 alpha)
- TRIO (trio Rho guanine nucleotide exchange factor)
- HLA-B (major histocompatibility complex, class I, B)
- HSP90B1 (heat shock protein 90 beta family member 1)
- KCNMA1 (potassium calcium-activated channel subfamily M alpha 1)
- ARHGAP21 (Rho GTPase activating protein 21)
- FAM13A (family with sequence similarity 13 member A)
- BIRC6 (baculoviral IAP repeat containing 6)
- PCBP2 (poly(rC) binding protein 2)
- UBA6 (ubiquitin like modifier activating enzyme 6)
- REV3L (REV3 like, DNA directed polymerase zeta catalytic subunit)
- ZFAND3 (zinc finger AN1-type containing 3)
- NFAT5 (nuclear factor of activated T cells 5)
- UACA (uveal autoantigen with coiled-coil domains and ankyrin repeats)
- PHLDA1 (pleckstrin homology like domain family A member 1)
- VEGFA (vascular endothelial growth factor A)
- PDIA6 (protein disulfide isomerase family A member 6)
- RPL31 (ribosomal protein L31)
- LOXL2 (lysyl oxidase like 2)
- JMJD1C (jumonji domain containing 1C)
- HELZ (helicase with zinc finger)
- POLR2A (RNA polymerase II subunit A)
- RBM39 (RNA binding motif protein 39)
- RPL35A (ribosomal protein L35a)
- PDIA3 (protein disulfide isomerase family A member 3)
- ZNF292 (zinc finger protein 292)
- RPS23 (ribosomal protein S23)
- RPS13 (ribosomal protein S13)
- MYOF (myoferlin)
- PTK2 (protein tyrosine kinase 2)
- RPS6 (ribosomal protein S6)
- RERE (arginine-glutamic acid dipeptide repeats)
- KMT2C (lysine methyltransferase 2C)
- PDE8A (phosphodiesterase 8A)
- PGK1 (phosphoglycerate kinase 1)
- MSI2 (musashi RNA binding protein 2)
- ENO2 (enolase 2)
- CTNND1 (catenin delta 1)
- MCL1 (MCL1 apoptosis regulator, BCL2 family member)
- ACTN4 (actinin alpha 4)
- UBC (ubiquitin C)
- BRAF (B-Raf proto-oncogene, serine/threonine kinase)
- EFNA5 (ephrin A5)
- UBE2D3 (ubiquitin conjugating enzyme E2 D3)
- ERBIN (erbb2 interacting protein)
- HSPA9 (heat shock protein family A (Hsp70) member 9)
- TXNRD1 (thioredoxin reductase 1)
- MSN (moesin)
- COL1A2 (collagen type I alpha 2 chain)
- PTMA (prothymosin alpha)
- UBR5 (ubiquitin protein ligase E3 component n-recognin 5)
- PTEN (phosphatase and tensin homolog)
- ESYT2 (extended synaptotagmin 2)
- SOD2 (superoxide dismutase 2)
- WAC (WW domain containing adaptor with coiled-coil)
- LMO7 (LIM domain 7)
- PTPN14 (protein tyrosine phosphatase non-receptor type 14)
- NAMPT (nicotinamide phosphoribosyltransferase)
- KMT2E (lysine methyltransferase 2E (inactive))
- POTEF (POTE ankyrin domain family member F)
- SLC38A2 (solute carrier family 38 member 2)
- CTNNB1 (catenin beta 1)
- DSCAM (DS cell adhesion molecule)
- ANKRD11 (ankyrin repeat domain 11)
- UGCG (UDP-glucose ceramide glucosyltransferase)
- SP3 (Sp3 transcription factor)
- CALD1 (caldesmon 1)
- USP34 (ubiquitin specific peptidase 34)
- TSC22D2 (TSC22 domain family member 2)
- WWTR1 (WW domain containing transcription regulator 1)
- KDM4C (lysine demethylase 4C)
- SLC6A6 (solute carrier family 6 member 6)
- RPS16 (ribosomal protein S16)
- KLF7 (KLF transcription factor 7)
- ASAP1 (ArfGAP with SH3 domain, ankyrin repeat and PH domain 1)
- IMMP2L (inner mitochondrial membrane peptidase subunit 2)
- TBL1XR1 (TBL1X/Y related 1)
- PLOD2 (procollagen-lysine,2-oxoglutarate 5-dioxygenase 2)

Decreased expression (100):
- VIM (vimentin)
- INHBA (inhibin subunit beta A)
- STC1 (stanniocalcin 1)
- HMGA2 (high mobility group AT-hook 2)
- MMP1 (matrix metallopeptidase 1)
- NALF1 (NALCN channel auxiliary factor 1)
- PRKG1 (protein kinase cGMP-dependent 1)
- CXCL8 (C-X-C motif chemokine ligand 8)
- PITPNC1 (phosphatidylinositol transfer protein cytoplasmic 1)
- PAPPA (pappalysin 1)
- FN1 (fibronectin 1)
- ADAMTS6 (ADAM metallopeptidase with thrombospondin type 1 motif 6)
- OXR1 (oxidation resistance 1)
- ADAMTS12 (ADAM metallopeptidase with thrombospondin type 1 motif 12)
- MYO10 (myosin X)
- PDE3A (phosphodiesterase 3A)
- GLIS3 (GLIS family zinc finger 3)
- COL6A2 (collagen type VI alpha 2 chain)
- ABI3BP (ABI family member 3 binding protein)
- MT2A (metallothionein 2A)
- SEMA5A (semaphorin 5A)
- CDH13 (cadherin 13)
- SAMD3 (sterile alpha motif domain containing 3)
- CAVIN1 (caveolae associated protein 1)
- TMSB10 (thymosin beta 10)
- HSPA5 (heat shock protein family A (Hsp70) member 5)
- TFPI2 (tissue factor pathway inhibitor 2)
- RAI14 (retinoic acid induced 14)
- NCKAP5 (NCK associated protein 5)
- EMP1 (epithelial membrane protein 1)
- TMSB4X (thymosin beta 4 X-linked)
- PTGS2 (prostaglandin-endoperoxide synthase 2)
- RFX8 (regulatory factor X8)
- FBN1 (fibrillin 1)
- CEMIP (cell migration inducing hyaluronidase 1)
- GREM1 (gremlin 1, DAN family BMP antagonist)
- LTBP1 (latent transforming growth factor beta binding protein 1)
- DNER (delta/notch like EGF repeat containing)
- EFCAB13 (EF-hand calcium binding domain 13)
- PRRX1 (paired related homeobox 1)
- SGIP1 (SH3GL interacting endocytic adaptor 1)
- ITGA1 (integrin subunit alpha 1)
- MAGI2 (membrane associated guanylate kinase, WW and PDZ domain containing 2)
- CALM1 (calmodulin 1)
- HLA-E (major histocompatibility complex, class I, E)
- AKAP12 (A-kinase anchoring protein 12)
- ANTXR2 (ANTXR cell adhesion molecule 2)
- RPS12 (ribosomal protein S12)
- PMAIP1 (phorbol-12-myristate-13-acetate-induced protein 1)
- NPTX1 (neuronal pentraxin 1)
- FRMD4A (FERM domain containing 4A)
- ASPH (aspartate beta-hydroxylase)
- HMGB2 (high mobility group box 2)
- ARHGAP24 (Rho GTPase activating protein 24)
- ITGA2 (integrin subunit alpha 2)
- ARHGAP22 (Rho GTPase activating protein 22)
- LIMS1 (LIM zinc finger domain containing 1)
- CD59 (CD59 molecule (CD59 blood group))
- ARL6IP1 (ARL6 interacting reticulophagy regulator 1)
- KIAA1549L (KIAA1549 like)
- TM4SF1 (transmembrane 4 L six family member 1)
- LAMA4 (laminin subunit alpha 4)
- RPS3 (ribosomal protein S3)
- TPT1 (tumor protein, translationally-controlled 1)
- IGFBP7 (insulin like growth factor binding protein 7)
- INTS6 (integrator complex subunit 6)
- TCEAL9 (transcription elongation factor A like 9)
- TFPI (tissue factor pathway inhibitor)
- RPL18 (ribosomal protein L18)
- PRSS23 (serine protease 23)
- COL3A1 (collagen type III alpha 1 chain)
- IPO5 (importin 5)
- TMEM165 (transmembrane protein 165)
- SLIT2 (slit guidance ligand 2)
- TGFBI (transforming growth factor beta induced)
- AHNAK (AHNAK nucleoprotein)
- PRR16 (proline rich 16)
- CCDC47 (coiled-coil domain containing 47)
- STXBP5 (syntaxin binding protein 5)
- BNIP3L (BCL2 interacting protein 3 like)
- EIF1 (eukaryotic translation initiation factor 1)
- NPAS2 (neuronal PAS domain protein 2)
- DCN (decorin)
- RPL27 (ribosomal protein L27)
- WNT2B (Wnt family member 2B)
- OSMR (oncostatin M receptor)
- DIAPH2 (diaphanous related formin 2)
- PCNX4 (pecanex 4)
- CRADD (CARD and death domain containing adaptor protein)
- WNT5A (Wnt family member 5A)
- MMP14 (matrix metallopeptidase 14)
- CALR (calreticulin)
- TPM4 (tropomyosin 4)
- ETV3 (ETS variant transcription factor 3)
- CFAP299 (cilia and flagella associated protein 299)
- COL8A1 (collagen type VIII alpha 1 chain)
- NPM1 (nucleophosmin 1)
- ADGRB3 (adhesion G protein-coupled receptor B3)
- TNFAIP3 (TNF alpha induced protein 3)
- IL6 (interleukin 6)
